LJP006 MCF10A 24H-PI-103-0.37
Homo sapiens, Enrichr library LINCS L1000 Chem Pert

Set type: genes differentially expressed after treatment with a drug or compound
Resource: https://clue.io/

Up-regulated or higher (80):
ACKR3, ADAT1, ADIRF, AHNAK, AHNAK2, ALDH5A1, APLP2, ATP2A3, ATP2B1, ATP9A, BEX3, BNIP3L, BTG1, C1RL, C6orf62, CBLB, CCNG2, CD55, CFB, CFH, CRIP1, CTSD, DCN, EDEM1, EFEMP1,
EGFR, FAXDC2, FILIP1L, GAA, GLS, GOLGA8A, GPNMB, GSN, IFITM1, IGBP1, IGFBP7, IL1R1, KCNMA1, KLHL24, KRT19, LTBP3, MAN2A1, MFAP5, MUC1, MYO1D, MYO5C, ORAI3, OSBPL10, PBXIP1, PDCD4,
PERP, PNRC1, PON2, PPL, PSD3, PTPRE, PXDN, PYCARD, RASGRP1, RASSF2, RGS5, SCNN1A, SELENOP, SERPINF1, SNCA, SPATA20, SSBP2, SSPN, SULF1, SYT17, TCEAL4, TFPI2, TIMP2, TM4SF1, TOX,
TSC22D3, YPEL5, ZFP36L2, ZNF83, ZNF91

Down-regulated or lower (50):
- AMD1 (adenosylmethionine decarboxylase 1)
- ANP32E (acidic nuclear phosphoprotein 32 family member E)
- ATP6V0B (ATPase H+ transporting V0 subunit b)
- AURKA (aurora kinase A)
- BAG2 (BAG cochaperone 2)
- BIRC5 (baculoviral IAP repeat containing 5)
- BUB1 (BUB1 mitotic checkpoint serine/threonine kinase)
- CCNA2 (cyclin A2)
- CDC20 (cell division cycle 20)
- CDC25A (cell division cycle 25A)
- CDCA3 (cell division cycle associated 3)
- CDK1 (cyclin dependent kinase 1)
- CEACAM1 (CEA cell adhesion molecule 1)
- CSE1L (chromosome segregation 1 like)
- CYCS (cytochrome c, somatic)
- DBF4 (DBF4-CDC7 kinase regulatory subunit)
- DDX39A (DExD-box helicase 39A)
- DEPDC1 (DEP domain containing 1)
- FOSL1 (FOS like 1, AP-1 transcription factor subunit)
- GAL (galanin and GMAP prepropeptide)
- GBP1 (guanylate binding protein 1)
- HSP90AA1 (heat shock protein 90 alpha family class A member 1)
- IFNG (interferon gamma)
- KIF14 (kinesin family member 14)
- KIF18B (kinesin family member 18B)
- KIF20A (kinesin family member 20A)
- LBR (lamin B receptor)
- LSM5 (LSM5 homolog, U6 small nuclear RNA and mRNA degradation associated)
- LTF (lactotransferrin)
- MYBL2 (MYB proto-oncogene like 2)
- NEK2 (NIMA related kinase 2)
- NOP56 (NOP56 ribonucleoprotein)
- PHLDA1 (pleckstrin homology like domain family A member 1)
- PLK1 (polo like kinase 1)
- POLE2 (DNA polymerase epsilon 2, accessory subunit)
- POLR3G (RNA polymerase III subunit G)
- PRC1 (protein regulator of cytokinesis 1)
- SDF2L1 (stromal cell derived factor 2 like 1)
- SFRP1 (secreted frizzled related protein 1)
- SLIRP (SRA stem-loop interacting RNA binding protein)
- SOX9 (SRY-box transcription factor 9)
- SPDL1 (spindle apparatus coiled-coil protein 1)
- SUB1 (SUB1 regulator of transcription)
- TIMM13 (translocase of inner mitochondrial membrane 13)
- TPX2 (TPX2 microtubule nucleation factor)
- TRIP13 (thyroid hormone receptor interactor 13)
- UBE2S (ubiquitin conjugating enzyme E2 S)
- UCHL3 (ubiquitin C-terminal hydrolase L3)
- UCK2 (uridine-cytidine kinase 2)
- WARS1 (tryptophanyl-tRNA synthetase 1)
